Organism: Homo sapiens
Source: CM4AI KOLF21J CRISPRi Gene Perturbation Atlas, Harmonizome

Up-regulated genes (291):
ACTA2, ADAM20, ADAMTSL2, ADAT3, ADPRHL1, ANXA8, APBA1, AQP4, ARAP2, ART4, ATG10, ATP8B4, AUNIP, AZGP1, BDNF, BEGAIN, BMP3, BMP8B, BSX, BTBD19, BTLA, BZW1, C19orf38, C7orf25, CACNA1I,
CBFA2T3, CBY2, CC2D1A, CCDC158, CCDC175, CCDC24, CCK, CCR3, CD19, CD300A, CDC25C, CDCP2, CDK14, CEBPE, CFAP74, CFHR3, CHTOP, CLEC9A, CMTM2, CNTF, COL6A1, COL7A1, CSMD2, CTRL, CYP2C19,
CYP8B1, DAW1, DCST2, DDIT3, DEF6, DEGS1, DHDDS, DIABLO, DNAI7, DNAJB12, DPF3, DRC1, DUSP9, EDN1, EIF2S3B, EMILIN1, ENPP3, ENTPD2, FAM90A11, FBLN7, FBXW10, FOXO1, FOXP2, FRG2C, FRMPD3,
FSD2, GDF10, GH2, GJB4, GNAI1, GNAT2, GOLGA8M, GPR142, GPR149, GPR22, GPRC5A, GRIN3B, GRK7, GSTM3, GTF2A1L, H1-1, HADHA, HAX1, HDAC10, HIF1A, HIPK4, HK3, HLA-G, HNF1B, HNF4A,
HNRNPU, HPCAL4, HRC, IFI27, IGFBP7, IGIP, IHO1, IL16, IL17RB, IL1A, IL5, ITGA8, ITGAL, ITGB7, KCNA5, KCNH4, KCNH5, KCNJ11, KDM2B, KIF1B, KIRREL2, KLK6, LACC1, LAT, LATS2,
LCP1, LGALS4, LILRB3, LIN7C, LMLN, LNPK, LOC124902436, LOX, LRRN4CL, LRTM3, LY6S, LYVE1, MAGEB6, MAGEL2, MARCHF10, MBLAC1, MCPH1, MEIOB, MEIS1, MEIS2, MGAT4D, MMP28, MRAP2, MROH8, MT1A,
MT3, MUC1, MUSTN1, MYH10, MYOT, NANOS3, NECTIN4, NEURL1, NLRP10, NNT, NPFFR1, NPIPA6, NWD1, NXPH4, ODF1, OLAH, OR1A1, OR2AT4, OR2B6, OR51M1, OTX1, OXT, PAQR6, PARD6A, PARD6G,
PARL, PCDH19, PCDHGA3, PDE6A, PF4V1, PGM5, PIGB, PLAAT5, PLGLB1, PNPO, POPDC1, POU3F4, POU5F2, PPP1R3G, PRB2, PRB3, PRH2, PRR29, PRSS16, PSME4, PTX3, PYROXD2, RAET1G, RAMACL, RAMP1,
RASSF5, RBM24, RBM3, RGPD4, RGS11, RGS22, RIMS4, RNF128, RSL1D1, RSPH1, RSPH4A, RTN4RL1, RTP1, S100A2, SAMHD1, SCARF1, SCIMP, SCN2B, SCNN1D, SCRT1, SDSL, SEC23IP, SFN, SGK2, SGMS2,
SLC22A13, SLC2A7, SLC35C1, SLC5A1, SLC6A20, SLC8A3, SLCO2B1, SLITRK1, SNAP91, SOX3, SPAG6, SPINK1, SPOCK2, SPTBN5, SRPX2, STKLD1, STOX2, SYNE3, TAS1R1, TAS2R31, TAS2R46, TBC1D2B, TDRD1, TEKTIP1, TEX101,
TEX12, TEX48, TGM1, TIMD4, TMED6, TMEM201, TMEM87B, TMSB15C, TOMM20, TRIM42, TRPC3, TRPS1, TSGA10IP, TSSK6, TUBB8, UBE2K, VAMP7, VBP1, VIT, VMO1, VWA5B1, VWA7, VXN, WDR90, WDR93,
WFDC10A, WFDC11, WNT3A, XKR3, YPEL4, ZBTB46, ZFP36L2, ZNF222, ZNF233, ZNF436, ZNF525, ZNF804B, ZNF805, ZNF835, ZNF837, ZUP1

Silenced gene: ABHD15
